# CPC006 HT29 24H-BRD-K89692698-160.0

Organism: Homo sapiens
Source: Enrichr library LINCS L1000 Chem Pert
Set type: genes differentially expressed after treatment with a drug or compound
Resource: https://clue.io/

Up-regulated or higher (104):
- ERGIC3 (ERGIC and golgi 3)
- KCNJ5 (potassium inwardly rectifying channel subfamily J member 5)
- ICAM3 (intercellular adhesion molecule 3)
- DSG2 (desmoglein 2)
- NOTCH1 (notch receptor 1)
- EP300 (EP300 lysine acetyltransferase)
- SNCA (synuclein alpha)
- CDH3 (cadherin 3)
- ASRGL1 (asparaginase and isoaspartyl peptidase 1)
- DDX31 (DEAD-box helicase 31)
- MPC2 (mitochondrial pyruvate carrier 2)
- SMC1A (structural maintenance of chromosomes 1A)
- ATP1B1 (ATPase Na+/K+ transporting subunit beta 1)
- ARFGAP1 (ARF GTPase activating protein 1)
- DLEC1 (DLEC1 cilia and flagella associated protein)
- AGO2 (argonaute RISC catalytic component 2)
- PROS1 (protein S)
- NPRL3 (NPR3 like, GATOR1 complex subunit)
- DUSP22 (dual specificity phosphatase 22)
- H2BC8 (H2B clustered histone 8)
- AKR1C2 (aldo-keto reductase family 1 member C2)
- DRD2 (dopamine receptor D2)
- DCAF10 (DDB1 and CUL4 associated factor 10)
- PHKA1 (phosphorylase kinase regulatory subunit alpha 1)
- RELB (RELB proto-oncogene, NF-kB subunit)
- CAPN7 (calpain 7)
- DTL (denticleless E3 ubiquitin protein ligase adapter)
- NEU2 (neuraminidase 2)
- OR10J1 (olfactory receptor family 10 subfamily J member 1)
- C5 (complement C5)
- DLGAP4 (DLG associated protein 4)
- NOLC1 (nucleolar and coiled-body phosphoprotein 1)
- ADH5 (alcohol dehydrogenase 5 (class III), chi polypeptide)
- C2CD5 (C2 calcium dependent domain containing 5)
- FBXO11 (F-box protein 11)
- CHRNG (cholinergic receptor nicotinic gamma subunit)
- EP400 (E1A binding protein p400)
- DNAJC9 (DnaJ heat shock protein family (Hsp40) member C9)
- IL17RC (interleukin 17 receptor C)
- HUS1 (HUS1 checkpoint clamp component)
- GRID2 (glutamate ionotropic receptor delta type subunit 2)
- RRP8 (ribosomal RNA processing 8)
- PPFIBP1 (PPFIB scaffold protein 1)
- ERLIN1 (ER lipid raft associated 1)
- CLPX (caseinolytic mitochondrial matrix peptidase chaperone subunit X)
- IDUA (alpha-L-iduronidase)
- HEG1 (heart development protein with EGF like domains 1)
- ASMTL (acetylserotonin O-methyltransferase like)
- AKR1C3 (aldo-keto reductase family 1 member C3)
- GBE1 (1,4-alpha-glucan branching enzyme 1)
- NAXD (NAD(P)HX dehydratase)
- CHMP2B (charged multivesicular body protein 2B)
- APOE (apolipoprotein E)
- H3C3 (H3 clustered histone 3)
- CRY2 (cryptochrome circadian regulator 2)
- DNMT3L (DNA methyltransferase 3 like)
- CRTC3 (CREB regulated transcription coactivator 3)
- KIF15 (kinesin family member 15)
- ZXDB (zinc finger X-linked duplicated B)
- SLC27A3 (solute carrier family 27 member 3)
- CEP76 (centrosomal protein 76)
- CCDC144A (coiled-coil domain containing 144A)
- PLS1 (plastin 1)
- BNC2 (basonuclin zinc finger protein 2)
- ARHGEF15 (Rho guanine nucleotide exchange factor 15)
- ACTG1 (actin gamma 1)
- CAV2 (caveolin 2)
- GHR (growth hormone receptor)
- VAV3 (vav guanine nucleotide exchange factor 3)
- FAM53C (family with sequence similarity 53 member C)
- GFAP (glial fibrillary acidic protein)
- SORBS3 (sorbin and SH3 domain containing 3)
- ITGA2 (integrin subunit alpha 2)
- ZWILCH (zwilch kinetochore protein)
- CBFA2T2 (CBFA2/RUNX1 partner transcriptional co-repressor 2)
- CBLL1 (Cbl proto-oncogene like 1)
- AASS (aminoadipate-semialdehyde synthase)
- ANKMY1 (ankyrin repeat and MYND domain containing 1)
- MAIP1 (matrix AAA peptidase interacting protein 1)
- TCTA (T cell leukemia translocation altered)
- FOXM1 (forkhead box M1)
- ZWINT (ZW10 interacting kinetochore protein)
- CCL25 (C-C motif chemokine ligand 25)
- ABL1 (ABL proto-oncogene 1, non-receptor tyrosine kinase)
- CDK2 (cyclin dependent kinase 2)
- CLTA (clathrin light chain A)
- CLN3 (CLN3 lysosomal/endosomal transmembrane protein, battenin)
- CDHR1 (cadherin related family member 1)
- TRPM3 (transient receptor potential cation channel subfamily M member 3)
- PTK2B (protein tyrosine kinase 2 beta)
- GAPDH (glyceraldehyde-3-phosphate dehydrogenase)
- BTF3P11 (basic transcription factor 3 pseudogene 11)
- IPPK (inositol-pentakisphosphate 2-kinase)
- CACYBP (calcyclin binding protein)
- AFF1 (ALF transcription elongation factor 1)
- MSH6 (mutS homolog 6)
- CD81 (CD81 molecule)
- ANKRD12 (ankyrin repeat domain 12)
- RAD50 (RAD50 double strand break repair protein)
- KLHL27 (kelch like family member 27)
- DYNC2LI1 (dynein cytoplasmic 2 light intermediate chain 1)
- CCR9 (C-C motif chemokine receptor 9)
- NEUROG3 (neurogenin 3)
- JUN (Jun proto-oncogene, AP-1 transcription factor subunit)

Down-regulated or lower (74):
AHCYL2, B4GALT7, GPX7, GNPDA1, GABPB1, GFRA2, TIMM17B, CDKL5, GUK1, ELF5, ADAM3A, EED, FKBP4, CENPA, CEACAM21, CALU, AURKA, ACTB, STAT5B, ACTR5, CYP1A1, ALPL, ARSL, DNASE1L1, BTC,
DAXX, ESS2, HROB, BRD4, ACSBG1, ADAMTS7, CES3, GFI1B, FAM215A, TFDP1, CD47, RALA, NCK2, ATP5MJ, NOS3, SLC37A4, ZNF821, COA1, ADAM5, FERMT2, ARL1, FGF18, OXCT1, C1orf21, CDH4,
ARIH2, ATP8B4, ADCY1, ASXL2, HCG4B, MYL9, HMGCS1, FLJ11292, GUCY1A2, PLCB3, ABHD2, GP9, ASB1, DEGS1, ADRA1A, ADCK2, HAMP, BTD, CCND3, GTPBP4, DOT1L, AHNAK, RPN1, ATP2C2
